Organism: Rattus norvegicus
Source: Enrichr library DrugMatrix
Set type: genes differentially expressed in rat or human cells and tissues after a compound
Resource: https://ntp.niehs.nih.gov/drugmatrix/

Up-regulated or higher (309):
Rpl10, Nr0b2, Fabp7, Ccl2, Sod1, Pgcka1, Uqcrh, Enc1, Serpina3c, Sult2a1, Dhtkd1, Tmem183a, Cmc1, Retreg1, Sephs2, Zc3h15-ps3, Rnls, Csad, Spp2, Cavin3, Slc25a3, Nsdhl, Ephx2, Sparc, Hadh,
Churc1, Ciao2a, Tbca, Cpn1, Gclm, Pck1, Havcr1, Sephs1, Depp1, Lipc, Ebpl, Abcb11, Rps10, Cxcl9, Gstm1, Etf1, Psmb2, Rps6, Tmem14c, Cyp7a1, Rbbp7, Pnpla2, Slc40a1, Mrpl11, Apoa5,
Stt3b, Atp5f1c, Phb2, Enpp2, Pgrmc1, Ptgr1, Ugt2b15, Apoa2, Dnpep, Calm2, Adh4, Rps8, Eif3g, Acaa1b, Pbld1, Mfsd2a, Cfi, Herpud1, Rpsa, Ndufb11, Hsd17b2, Cib2, Rab5if, Mgst1, Orm1,
Acadl, Nipsnap3a, Nudt4, Rpl10a, Ugp2, Ebp, Sec23b, Serpina10, Akr1d1, Hmgcr, Hao2, As3mt, Kdelr2, Actr10, Ehhadh, Nr1i2, C4bpb, Psme1, Tmem150a, Arl8b, Gamt, Dynll2, Bri3, Mrpl53, Cops4,
Sc5d, Hspa8, Hspa5, Mbl1, Lactb2, Nrbp2, Ndufb7, Chchd3, Vdac3, Txn1, Npm1, Fn1, Eef1b2, Pxmp4, Eif3h, Bag3, Cxcl11, Klkb1, Sds, Stag1, Ugdh, Pcbp1, Msmo1, Atp5pb, Gpat4,
Rps17, Cd63, Aasdhppt, Fh, Wbp1l, Selenoi, Vmp1, Ca3, Rps11, Pon2, Tpt1, Apoe, Ivns1abp, Rbm8a, SULT1C1, Fabp1, Pon1, Lurap1l, Gck, Ndufb5, Hacl1, Dusp11, Rheb, Diaph1, Rpl12,
Dgat2, Isca2, Myh9, Fmo3, Psma2, Cbr4, Emc3, Rnf130, Adi1, Cyp2c6, Ang, Yipf5, Vtn, Cisd1, Ifrd1, Otc, Dpys, Mvd, Stmn1, Rpl35a, Selenop, Sypl1, Abat, Emc2, Lamp2,
Vps29, Chpt1, Trap1, Etfb, Stbd1, Slc27a2, Tmed2, Son, Polg2, Pts, Nedd4l, Erlin1, Ppcs, Ttn, Upb1, Acss2, Cyp3a23-3a1, RGD1565889, Map2k5, Tmem254, Rab6a, Fads1, Cept1, Rnf128, C3,
Rarres2, LOC120102456, Rps5, Ndfip1, Zfp189, Ndufs2, Naxd, Sar1b, Tob2, Rps7-ps20, Cltc, Acsl1, Klf9, Mxd4, Fads2, Nme2, Rack1, Acsl4, Prdx1, Tm4sf4, Manf, Bcap31, Hmgb1, Tram1, Secisbp2l,
Il6r, HSD3B, Rpl23, Gnb1, Idi1, Tsc22d3, Rps3a, Prph, Rps20, Psma6, Sft2d2, Rpl21, Atp5f1a, Nupr1, CES5, Fetub, Nudt7, Anapc11, Decr1, Ndufb8, Commd6, Lcat, Zfp354a, Adtrp, Uox,
Alb, Reep6, RGD1565157, Mtarc2, Rida, Sdf4, Cyp2e1, Egfr, Use1, Pacc1, Hsbp1, Scp2, Nr1d2, Cldn3, Ca5a, Fbp1, Hmgcs1, Cops9, Esd, Ndufs6, Hp, Aadat, Nit1, Paics, Mrpl32,
Gtf2h5, Psma5, Rpl32, Psmc1, Atp5mf, Cyb5a, Ube2b, Cdv3l1, Akr7a3, Psmb7, Cdo1, Npc2, C5l1, Hypk, Rdh16, Hprt1, Ankrd13c, Retsat, Selenoh, Acox1, Hibadh, Pigr, Fth1, Cyp51, Cr1l,
Tsku, Atp5po, Anpep, Cpt1a, Hmgn1, Lrpprc, Acadm, Acaa2, Kat2b

Down-regulated or lower (291):
Abcc6, Acad8, Acads, Acadvl, Acat1, Acly, Adamts1, Adh1c, Adora3, Agpat2, Ahcy, Aifm1, Akap4, Akr1a1, Akr1c14, Akt2, Aldh3a2, Aox1, Apoa1, Apoc1, Araf, Arf5, Asgr1, Asic3, Aspg,
Tat, Atp5f1d, Atp5mc1, Atp5mc3, Avpr1a, Azgp1, Baat, Babam2, Banf1, Bckdhb, Bkgd, Bmal1, Bpnt1, C13h1orf115, C1qa, C1qbp, C1qc, C4bpa, C9, Capn15, Carhsp1, Cbs, Ccdc126, Ccdc47, Ccl6,
Cd14, Cd74, Chst10, Clcc1, Clcn1, Clns1a, Clp1, Clpx, Clu, Cmbl, Cnot8, Comt, Copz1, Cp, Cpb2, Cpq, Cul3, Cxcl12, Cxxc5, Cyp1a2, Cyp2a2, Cyp2c22, Cyp2f4, Cyp4f6, Dapk1,
Dhrs1, Dlat, Dmgdh, Dohh, Dstn, Dus1l, Echs1, Eci3, Eif2s1, Eif4g2, Eif5, Ephx1, Erp29, Ethe1, Faap24, Fasn, Fcna, Fgb, Fmo5, Ftcd, Furin, G0s2, G6pc1, Gabarap, Gadd45gip1,
Gc, Gcgr, Gclc, Gda, Gdi2, Gfm1, Ghdc, Gjb1, Gk, Glod5, Glrx3, Gne, Gnmt, Grhpr, Grpel1, Gsta2, Gusb, H1f0, Haao, Hmga2, Hsd17b6, Hspe1, Ibsp, Icam1, Id3,
Ier2, Immt, Inhbe, Inmt, Insig2, Ip6k1, Itih3, Itih4, Jagn1, Jun, Kank1, Kcna2, Kdelr1, Khk, Pnp, Lage3, Lamp1, Ldha, Ldhal1, Lgalsl, Lman1, LOC100125365, LOC120101643, Lrp1, Lrpap1,
Mal2, Masp2, Mcrip2, Mgat1, Mgat3, Mif, Mmp2, Mogs, Mrps16, Mrps5, Mrps7, Msrb1, Mst1, Mtarc1, Nae1, Nap1l4, Ncln, Ndufs7, Necap1, Nfe2l2, Nipsnap1, Nit2, Nlgn2, Nptxr, Nqo1,
Nr1h3, Nr1h4, Nsmce2, Nt5e, Nudt16l1, Oaf, Osgin1, Oxa1l, P4hb, Pabir1, Pah, Pcca, Pccb, Pdia3, Pdia4, Pecr, Pgam1, Pgap6, Pgk1, Phlda3, Pitpnb, Pklr, Plekhb1, Plg, Plk2,
Pc, Popdc2, Ppa1, Prdx4, Prelid1, Prodh1, Prodh2, Psmb10, Psmc2, Psmd2, Psmd3, Puf60, Pxmp2, Rab38, Rbp1, RGD1309362, Rmnd5a, Rnase4, Rnasek, Rpl39, Rpl6, Rps15, Rps19, Scn4a, Sdf2l1,
Sdhb, Sec11a, Selenof, Serp1, Serpina3m, Serpina3n, Serpind1, Sert1, Shmt2, Sigmar1, Slc19a2, Slc22a7, Slc25a25, Slc25a30, Slc34a2, Slc38a3, Slc39a8, Slco2b1, Smad5, Smim14, Snw1, Sparcl1, Spcs3, Sptbn1, Sqor,
Srd5a1, Ssna1, Stac3, Sumo3, Swi5, Tacr1, Tcp1, Tent2, Tgoln2, Thap3, Timm13, Timm17b, Timm8a1, Tm9sf2, Tmed7, Tmed9, Tmem135, Tmem176a, Tmem223, Tmem256, Tmem97, Tmpo, Tnfrsf9, Tsc22d1, Tst,
Ttc13, Tubb4b, Tubb5, Txnip, Ubqln1, UGT1A6, Uqcc2, Uqcrc2, Usf2, Vegfa, Vkorc1, Vps51, Wdr83os, Yipf1, Zfand6, Zfp36l1

Gene list: Mevastatin-1200 mg/kg in CMC-Rat-Liver-1d
